diethylstilbestrol-3812
Homo sapiens, Harmonizome dataset CMAP Signatures of Differentially Expressed Genes for Small Molecules

Set type: small molecule perturbation
Association: gene-small molecule associations by differential expression of gene following small molecule perturbation
Measurement: gene expression by microarray

Increased expression (100):
SRC, GNL3LP1, NOVA2, SP110, GRIP2, COL14A1, GAL3ST4, DMP1, PDIA2, TRO, CHRNA3, WDR25, TMPRSS11D, RAG1, SPTBN5, YWHAH-AS1, SIGLEC15, SLC5A1, ALB, GRM3, TTLL1, VAV3, UBXN1, PPBP, BMP2,
TBC1D2, SYMPK, OR1G1, DUSP13B, LILRA1, CRYAB, NECTIN1, SULF1, NDP, IMPG2, AZGP1, SERPINI1, TBCD, CD6, CEND1, KLF1, CBFA2T3, NLGN4X, UGT2B28, NOP14-AS1, PDGFB, HSPA6, AGRP, S100A5, RIMS1,
CCL16, PLD1, LTBP4, FAIM2, SEMA4F, FGF4, GZMK, DIO2, ATPAF2, POU2F2, ID4, KHK, SMG7, MVB12B, NPTX2, PRKAR1B, NOP16, DOK1, ATF5, LINC00115, SULT4A1, GUCY1A2, SEMA6D, PON1, LCAT,
SAMD4A, ACAN, THY1, LTB4R, CA14, SSX3, RAPGEF3, SCNN1G, NDOR1, SYT12, OAS1, RASGRF1, CXCR2, MYOC, GRM2, RNASEL, CTAGE1, PDE2A, SHOX2, JUND, DGKQ, TEX14, DOCK6, PPP2R2B, ARTN

Decreased expression (97):
PICK1, IFT70A, VPS50, FCER1G, CYTH3, ZCWPW1, OLFML2B, ASH1L, FSHB, LATS1, TCEAL2, CACNA2D2, NR1H4, AGMAT, EML4, ALOX12P2, CWF19L1, CA11, PLAAT4, PPP1R14D, BCL2L10, EDN1, BBC3, STXBP5L, CEP295,
MILR1, BAHD1, GRB7, ECM2, ZFHX3, LGALS4, LOC100287590, ART1, ZNF516, RHBDF2, TBC1D17, KLHL25, OLFML2A, TNFSF9, PAK1, KCTD17, EREG, PTGS2, ASPHD1, RAB40AL, ZNF334, EXD3, EPB41L5, TUBA4B, ST20,
DUSP9, ODF2, ZFHX2, LSM14B, DUSP2, SCUBE3, ADAMTS20, ATG10, SLC16A6, TXK, ARMCX4, DENND4A, MATN3, INO80D, KLF3, CLDN8, GPR75, ZNF529, VNN1, PARPBP, MNX1, AFF4, DBNDD1, BET1L, ZDHHC14,
MGC12488, GPNMB, MDM4, GNG4, APOBEC2, MTCP1, MN1, LMAN1, ALPK1, MEFV, FKBP5, FRAT1, CHM, GEMIN8, NEUROD1, CLEC4E, RLN1, SEC61A2, PGPEP1, LOC257152, CCNK, PRELID3A
